Tenoxicam
Homo sapiens, Enrichr library LINCS L1000 Chem Pert Consensus Sigs

Set type: genes differentially expressed after treatment with a drug or compound
Resource: https://maayanlab.cloud/sigcom-lincs/#/Download

Up-regulated or higher (245):
ZNF395 AKR1C2 EFHD1 TUBB4B IFI44 PBX3 MARCKS RFC2 MX1 SCGB2A2 NUDT9 HAT1 LIMCH1 BHLHE41 AKR1C1 USP9Y SPINK1 KRT19 IFI44L TUBB3 HMGN3 NXT2 MCM6 SMAD2 TIAM1
EGFL6 SKA1 FABP7 RBM10 DEPP1 SEPHS1 FAR2 APOLD1 SKP2 MECOM CDKN1B SFRP1 CRYAB ASCC2 PARVB IK LOXL1 GATM TMSB15A PLIN1 TRAPPC12 PFN2 NID2 PAPSS1 ADIRF
SH3BP4 CLC NTS SLPI CHEK1 EHD3 SRPX GNAI1 ITIH5 LTF PSMD10 MSN HNRNPD MTG1 VOPP1 TXNL4A DEFB1 PODXL MBP HSD17B4 TLR4 KRT23 GTF3C2 PRPS1 ADGRL2
TXNL1 ARHGDIB VWF DHRS9 MCAM UPK1B EPB41L3 ANOS1 TLE5 ABHD11 DLAT ZWILCH CES1 GNAS S100A2 CYB5A JADE1 CIAPIN1 ADAM10 PIP ASS1 VRK2 PREB MAGEA6 MAGEA12
SEMA3C PLEKHJ1 MCM10 MAGEA1 ELN DCPS TMPRSS3 MAGEA3 DHRS2 TAF9B CHST1 KRT2 SPAG6 AHNAK2 DFFA KCTD20 TUBB2A VPS28 LAMP3 NDNF TM4SF1 CRIP1 ALOX5AP XRCC6 DDX3Y
FCGBP ACD SF3A2 RGS5 MAGEA4 KDM3A SETBP1 LRRC17 SPARC USP18 IKZF1 NFIB NEBL MUC16 TJP2 CYP4B1 FABP4 WWC1 DPYSL3 CDK2AP1 NDUFA8 SNRPD3 CST6 SAMSN1 TSPAN12
AKR1C3 SLC16A5 QRSL1 KDM5D MCCC2 SNX7 PPL NME4 NFATC1 TP53I3 TGFBR3 LRRC8B SPC25 GSPT2 DDX42 CRELD2 XRCC5 PPP1R14B FAM107A TCF4 CFH CSRP2 DCK TXNDC9 TACSTD2
CD93 PFKP TRIP13 EIF1AY PEBP1 KCNJ16 SUMO3 TCTA HNRNPM CX3CR1 DDAH1 CFAP298 TLE2 KCTD12 DHDDS DUOX2 SMCO4 BUB1 CXADR AQP1 HMG20B BTBD3 KRT14 CYC1 KRT7
IFIT1 TSPO TYRP1 CXXC1 RAPGEF3 INA TMEM100 GTF2I MBD2 NUP50 CST1 WDR7 MCM5 PLXNB2 NDUFS2 LRRC32 CBY1 MRPS14 EXOC5 NUAK1 RPS4Y1 COL3A1 ANAPC15 PIK3C2B TRIM29
AUTS2 ZDHHC6 TSPAN3 UCP2 ALDH3B2 COL1A2 ADAMTS1 TPRKB VTCN1 COL6A1 TSLIG3A NR2F1 STUB1 PCNA DNTTIP2 EPB41L4B OAS2 TNS3 ADAM28 SPA17

Down-regulated or lower (244):
ABAT, ABCB1, ABCC3, ABCF1, ACTA1, ACTN1, ACTN2, ADCY1, AGR2, AHR, AHSP, ALAS2, ALDH1A3, ANO3, ANPEP, ANXA3, AOC1, AREG, ARMCX1, ARPP19, ARPP21, ATP2B1, ATP6V1D, ATP8A1, ATXN1,
BCL2A1, CA2, CAMK2N1, CARHSP1, CCNB1IP1, CD3D, CD46, CD55, CDKN1A, CDKN1C, CEACAM6, CEBPB, CEMIP, CHI3L1, CHMP4A, CIT, CKM, CKS2, CNIH1, COCH, COMP, CREBBP, CSF3R, CSRP1, CTSB,
CXCL12, CXCL9, CYP1B1, CYP51A1, DDIT3, DDIT4, DES, DKK3, DNAJA3, DNAJB1, DNAJB9, DNAJC12, DRAM1, DSE, DST, DUSP3, ECM1, EFNB2, EIF1B, EMC3, EPS8, ESR1, EXOSC4, EXT1, F3,
FABP3, FADS1, FBXO11, FCGRT, FLNA, FTH1, GABARAPL1, GBP2, GCH1, GDF15, GLRX, GLS2, GLUL, GMPR, GRB14, GREB1, GRIA2, GZMK, HBD, HBEGF, HERPUD1, HLA-DQB1, HMGCR, HMGCS1, HMOX1,
HSD17B11, HSF2, HSPA6, HSPH1, HTATIP2, IARS2, ID1, IFI30, IFRD1, IFRD2, IGFBP2, IGFBP6, IL32, IL6ST, INSIG1, IPO7, IRS2, JUN, KCTD3, KLF10, KLHL41, LDLR, LGALS2, LGALS3, LSM5,
LSR, LST1, LYZ, MATN2, MBOAT7, MCL1, MCOLN1, MDK, MMP3, MMP9, MSMO1, MSX1, MTERF3, MYH2, MYL1, MYL2, MYO1B, MYOT, NAV2, NCK1, NDEL1, NELL2, NEU1, NFAT5, NFATC3,
NFIL3, NPIPB3, NPY, NRGN, NSG1, NT5E, NUP58, OPN3, OSBPL10, OSER1, PCP4, PDE8A, PDP1, PEG3, PENK, PFKM, PHLDA1, PLAT, PLAU, PLCB1, PNMA2, PPBP, PPM1B, PPP1R15A, PRKCB,
PRSS8, PSAP, PTK2, PTP4A1, PTPRE, PXMP2, RAD23B, RAI14, RAMP1, RBP1, RETREG1, RGS4, RNF11, RRAS2, S100P, SAMD4A, SAT1, SCD, SCG5, SDS, SERPINB1, SERPING1, SFRP4, SIAH2, SLC16A1,
SLC19A2, SLC1A5, SLC39A14, SLC3A2, SLC47A1, SLC4A1, SLC7A5, SMPX, SOD2, SPP1, SPTSSA, SV2A, SYT1, TAC1, TBXA2R, TCAP, TCEA2, THBS4, THOC7, TIMP1, TLR2, TM7SF2, TMEM41B, TNC, TNNC2,
TNNI1, TNNI2, TPBG, TPD52L1, TPP1, TREM1, TRH, TSPAN7, TSPYL2, TSPYL5, TXNIP, VCAM1, VCPKMT, WASF1, WDR47, WEE1, WIF1, ZNF185, ZNF593
